Gene set: LJP006 BT20 3H-CGP-60474-0.04
Species: Homo sapiens
Database: Enrichr library LINCS L1000 Chem Pert
Set type: genes differentially expressed after treatment with a drug or compound
Resource: https://clue.io/

Up-regulated or higher (26):
BCHE, CHRDL1, DES, DNTT, FKBP1A, FLNA, FOLR1, GNPTAB, GSTP1, HAPLN1, IGL, KCNMA1, LBH, LTA4H, MAOA, NREP, OSMR, PDGFC, RFX5, SCNN1A, SEMA3C, TCF4, TMT1A, TNS3, TSPAN13,
VIM

Down-regulated or lower (37):
- APOLD1 (apolipoprotein L domain containing 1)
- ARID4B (AT-rich interaction domain 4B)
- BAMBI (BMP and activin membrane bound inhibitor)
- BTG2 (BTG anti-proliferation factor 2)
- CCN2 (cellular communication network factor 2)
- CCNE2 (cyclin E2)
- CD14 (CD14 molecule)
- CDC25A (cell division cycle 25A)
- CDCA4 (cell division cycle associated 4)
- DDIT4 (DNA damage inducible transcript 4)
- DNAJB1 (DnaJ heat shock protein family (Hsp40) member B1)
- DUSP4 (dual specificity phosphatase 4)
- EGR3 (early growth response 3)
- F2RL1 (F2R like trypsin receptor 1)
- FOSL1 (FOS like 1, AP-1 transcription factor subunit)
- FZD7 (frizzled class receptor 7)
- GADD45B (growth arrest and DNA damage inducible beta)
- GATA2 (GATA binding protein 2)
- GATA3 (GATA binding protein 3)
- GEM (GTP binding protein overexpressed in skeletal muscle)
- IER2 (immediate early response 2)
- IER3 (immediate early response 3)
- IER5 (immediate early response 5)
- IFI27 (interferon alpha inducible protein 27)
- KLK6 (kallikrein related peptidase 6)
- MYC (MYC proto-oncogene, bHLH transcription factor)
- PHLDA2 (pleckstrin homology like domain family A member 2)
- POLR1C (RNA polymerase I and III subunit C)
- SCAF8 (SR-related CTD associated factor 8)
- SDC4 (syndecan 4)
- SLC7A11 (solute carrier family 7 member 11)
- SOX9 (SRY-box transcription factor 9)
- TFAP2A (transcription factor AP-2 alpha)
- TFF1 (trefoil factor 1)
- TIPARP (TCDD inducible poly(ADP-ribose) polymerase)
- ZFP36 (ZFP36 zinc finger CCCH-type)
- ZFP36L2 (ZFP36 like 2 zinc finger CCCH-type)
